Tolazamide-1500 mg/kg in CMC-Rat-Liver-3d
Rattus norvegicus, Enrichr library DrugMatrix

Set type: genes differentially expressed in rat or human cells and tissues after a compound
Resource: https://ntp.niehs.nih.gov/drugmatrix/

Up-regulated or higher (308):
Gck, Gckr, Ube2z, Psme2, Wdr83os, Orm1, Gstm1, Gsta3, Pah, Cops4, Aifm1, Plpp2, Cbfb, Sar1b, Apcs, Nsun2, Slc38a2, Cyp7a1, Cfap20, Smim14, Fmo3, Slc3a2, Cdv3l1, RGD1561181, S100a16, Ifrd1,
Cisd1, Ugdh, Pef1, Hspe1, Raly, Puf60, Pdia3, Tnfrsf12a, Sds, Mat1a, Cxcl9, Ivd, Pnpla2, Apoe, Abcc2, Apoa2, Immt, Tfam, Psmc1, Sephs2, RGD1564906, Rexo2, Erlec1, Pyroxd2, Upb1,
Cebpa, Tmem205, Rab5if, Retreg1, Litaf, Ppa1, Ddc, Cox19, Cdc42, Fgf2, Nme1, Srxn1, Fmo5, Cyp3a18, Cltc, Zc3h15-ps3, Reep6, Pacc1, Clu, Sod1, Ca3, Acy1, Il6r, Cavin3, Nop9,
Hsd3b7, Acsm2, Stradb, Zfp354a, Cyb5a, Srm, Cyp51, Ywhah, Atp5f1c, Serp1, Guk1, P4hb, Mrpl16, Enc1, Chka, Timm23, LOC302085, Ftcd, Eif4a1, Slc22a18, UGT1A6, Cmpk1, Pgrmc1, Rps10, Mrpl14,
Nedd4l, Epb41l5, Rab6a, Acsl4, Pon1, Ugp2, Hrg, RGD1565889, Gars1, Socs2, Zfand6, Ppp1r3c, Gc, G3bp2, Atp5pb, Rps11, Rpsa, Sult1e1, Echs1, Pgk1, Hibadh, Tpt1, Atp6v0b, Nudt4, Wbp2,
Uqcrc2, Eif2s1, Iars1, Cdo1, Acat1, C1qbp, Ttn, Rida, Tyrobp, Bpnt1, Mrps7, Acta2, Cldn3, Zfp260, Ube2g2, Gamt, Pdcd2, Akr7a3, Acadvl, Ndufs7, Psmb10, Nob1, Klf9, Abat, Atad3a,
Vdac2, Trak1, Ube2b, Gsta2, Echdc2, Zfp189, Selenop, Itih3, Decr1, Sdhb, Phb2, Osgin1, Pbld1, Acsl3, Rcl1, Minpp1, Suclg1, Dynll2, RGD1309362, Psme1, Hsd17b12, Rbis, Cmbl, Acaa2, Mrps33,
Psma6, Tsku, Atp1b1, Tm4sf4, Clpx, Egfr, Atp5mc3, Slc22a1, Mif, Myh9, Tars1, Srsf5, Hacl1, Ptcd3, Mrps23, Txn1, Mfsd2a, Clk4, Esd, Snx3, Ethe1, Nek7, Adtrp, Fam120a, Ipo4,
Ehhadh, Hao2, Stx18, Ugt2b15, Gsr, Pfkfb1, Lurap1l, Tmem97, C18h18orf32, Nit1, Rbbp7, Gbe1, Nlgn2, Gar1, Ahcy, Ebpl, Cp, RGD1563521, Sdf2l1, Ammecr1l, Tubb4b, Hhex, Psmb7, Abhd17c, Cyp2c6,
Ednra, Prkar2a, Hmgcr, Atp5mc2, Dus1l, Alkbh3, Nqo1, Pitrm1, Rpl10a, Ppan, Ntmt1, Timm13, Vmp1, Cyp3a23-3a1, Ivns1abp, Mrps18b, Hprt1, Uba2, Pccb, Hadhb, Copa, Serpina3n, A2m, Cks1b, Nifk,
Nploc4, Pold4, Hmgn1, Idi1, Cdh17, Papolb, Glyatl2, Prdx1, Cth, Tmem256, Rps20, Rps3a, Tcp1, Btf3, Psmb9, Tat, Akr1d1, Timm10, Ephx2, Rps19, Rpl23, Mrps30, Tpcn1, Pfdn5, Plekhf1,
Snx5, Tmem183a, Grpel1, Timcc, Selenbp1, Napa, Slc25a10, Nop58, Mogs, Enpp2, Ctsl, Gch1, Pfdn1, Crem, Slc2a2, Mrpl17, Acaa1b, Emc3, Apoa5, Ran, Ephx1, Psma5, Tbce, Mrpl53, Wdr12,
Rps17, Dhtkd1, Npm1, Pxmp4, Golga7, Gstt3, Rdh16

Down-regulated or lower (292):
Aadat, Abcc6, Abhd14b, Acad8, Acadl, Acly, Acox2, Acp2, Acsl1, Acss2, Adh1c, Adhfe1, Adi1, Adipor2, Adora3, Agpat2, Agxt2, Akr1a1, Akr1c14, Alas2, Alb, Alcam, Aldh3a2, Amacr, Ang,
Ankrd46, Apoc1, Arap1, Arhgef19, As3mt, Asgr1, Asgr2, Atf3, Atp5mc1, Atp5mf, Avpr1a, Baat, Baz1b, Bmp1, Bola1, Bri3, Bsg, Bzw1, C13h1orf115, C1h19orf12, C3, C4bpa, C4bpb, C9, Calm2,
Capn15, Carhsp1, Cbs, Ccdc47, Ccl6, Cd302, Cd74, Cdh1, Cdipt, Cela1, Cept1, Ces1c, CES5, Cfi, Cib1, Cideb, Cisd3, Clp1, Comt, Copb2, Cops9, Cpb2, Cpd, Cpeb4, Cpn1,
Ctsf, Cxcl12, Cxxc5, Cyp1a2, Cyp2a2, Cyp2c11, Cyp2f4, Cyp4f6, Dab2ip, Depp1, Dexi, Dgat2, Dio1, Dlc1, Dmac1, Dmgdh, Dnase1l3, Dnpep, Dpyd, Dusp7, Eci3, Ei24, Enpep, F10, Faap24,
Fabp1, Fabp7, Fads1, Fads2, Fasn, Fbxo9, Fcgrt, Fetub, Fgb, Fkbp1a, Fmo1, Fth1, Furin, G0s2, G6pc1, Gabarap, Gchfr, Gdi2, Ghdc, Gjb1, Glod5, Gls2, Glul, Gnmt, Grhpr,
Gucy1b2, Haao, Hal, Hmga2, Hsd17b6, HSD3B, Hspa8, Ibsp, Icam1, Id2, Id3, Igfbp3, Inhbe, Insig2, Isca2, Itih4, Jade1, Jtb, Kank1, Kat2b, Kcna2, Kdelr2, Khk, Pnp, Klkb1,
Lamp1, Lamp2, Lamtor1, Lcat, Ldha, Ldhal1, Lipc, Lman1, Lmbrd1, LOC120101643, Lrp1, Lyve1, Macroh2a1, Map2k5, Marchf6, Mavs, Mbl1, Mdh2, Mgat1, Mgst1, Mpc1, Mrpl15, Mrpl18, Mrps5, Msmo1,
Mst1, Mtarc1, Mtarc2, Mxd4, Ndel1, Ndufb8, Nfe2l2, Nfib, Nipsnap1, Nipsnap3a, Nit2, Npc2, Nptxr, Nr1h4, Nrbp2, Nrep, Nsdhl, Nt5e, Nudt16, Oaf, Os9, Pabir1, Pck1, Pdia4, Pdia5,
Pecr, Pemt, Pgrmc2, Pklr, Plbd2, Plg, Pc, Pon2, Popdc2, Prdx4, Prkd3, Proc, Prodh1, Prodh2, Prph, Prpsap2, Psmb4, Psmc5, Pts, Pttg1ip, Pxmp2, Rab29, Rad23b, Rarres2, Rb1,
Rbp1, Rdh11, Rdh7, RGD1565157, Rnase4, Rnasek, Rnd2, Rpl10, Rpl29, Rpl32, Rpl35a, Rpl6, Rps15, Rps6, Rps8, RT1-Da, Sc5d, Sdc2, Sdf4, Selenow, Serpina10, Serpina3c, Serpina3m, Serpind1, Sert1,
Sigmar1, Slc10a1, Slc19a2, Slc25a30, Slc34a2, Slc40a1, Slco1a1, Slco2b1, Slpi, Smad5, Smpd1, Snrnp25, Sparc, Spp2, Srd5a1, Ssna1, St3gal6, Stac3, Stard10, Stat2, Sult1a1, Sult2a1, Tacr1, Thada, Tmbim6,
Tmed7, Tmem150a, Tmem176a, Tmem254, Tsc22d1, Tst, Uqcrh, Urod, Vegfa, Vkorc1, Vps51, Vtn, Washc3, Wbp1l, Wfdc2, Zfhx4, Zfp36l1
